LJP007 HCC515 24H-AST1306-0.37
Homo sapiens, Enrichr library LINCS L1000 Chem Pert

Set type: genes differentially expressed after treatment with a drug or compound
Resource: https://clue.io/

Up-regulated or higher (63):
RIPOR2 CLIC5 PBX1 LYN DEFB1 ALDH1A1 FGG MEIS1 HCAR3 CHST15 PAPSS2 RETREG1 HMOX1 ALCAM PDGFD H2AC6 DMAC2L CLDN10 SLC7A11 PEG3 PRSS23 SYBU FADS1 TCTA UBE2J1
MUC1 BPIFA1 H1-2 CDH3 AKR1C1 SCNN1A PYCARD S100A14 FMO3 PBXIP1 CFB WDTC1 ALDH3A1 DLG5 BST2 IGFBP2 NUPR1 WFDC2 CYB5A UCP2 C3 EPHX1 BAD SLPI LCN2
UGDH TNFSF10 PXMP2 CASP7 VAMP1 MAPT HOXB2 ERBB2 MUC16 NQO1 AGR2 DHCR24 NEAT1

Down-regulated or lower (50):
ARL4A, ARL4C, CCND2, CDC42, CHST2, CSRP2, DUSP4, DUSP6, EDNRA, EGFR, EGR2, EIF5A, ENO1, ETV1, EXOSC4, EZH2, F2RL1, FABP5, FOSL1, GPM6B, HBEGF, HK1, HK2, IER3, IFI16,
IL13RA2, INHBA, MAFF, MICAL2, NBL1, PDE4B, PHLDA1, PHLDA2, PLAUR, PNP, PRSS3, PTGER4, RAMP1, RCAN1, SFRP1, SLC16A1, SLC1A3, SLCO4A1, SPRY2, TFF1, TFPI, TM4SF1, TMEM158, VCAN, VDAC1
